Organism: Homo sapiens
Source: Enrichr library L1000 Kinase and GPCR Perturbations
Set type: genes differentially expressed after knockdown, knockout, mutation or overexpression of the named gene
Resource: https://clue.io/

Up-regulated or higher (300):
ABCB11, ABCB4, ACO2, ADAMTS12, ADAMTSL2, ADRA1D, AFDN, AGBL3, AGXT, ALPK3, ALX4, AMELX, ANGPTL8, ANKRD36BP2, AP4E1, AQR, ARHGAP44, ASMTL-AS1, ATXN3L, BAG4, BAHD1, BMP15, BPESC1, BRME1, BZW2,
C14ORF56, C1orf115, C1orf35, C22orf31, C3orf36, CARTPT, CBR3, CCDC177, CCDC40, CCDC70, CCKAR, CCR7, CD209, CDKL5, CEBPE, CELF3, CELSR3, CEP164, CEP72, CFDP1, CLCA3P, CLDN14, CLDN6, CNOT4, CNR1,
COL3A1, CPLX2, CROCC, CRYBA2, CTSD, CYSLTR1, DCTN2, DDI2, DELEC1, DIPK2B, DNASE2B, DRC3, DRD2, DROSHA, DYSF, E2F1, EGLN3, EPN1, EPO, EXOC6B, EXOSC1, FAM13C, FAM224A, FAM86C1P, FBXO4,
FCGR1A, FGF18, FGF21, FOXP3, FRAS1, FSHB, FUT5, GCK, GCM2, GHR, GJA9, GJB5, GLP1R, GMEB2, GNAT1, GNAT3, GNGT1, GPR88, GPX5, GUCY2F, H2AC15, H2BC15, H3C11, H4C7, HCG9,
HES2, HEXA-AS1, HLA-DQB2, HNRNPA3P1, HOXA7, HP, HRH4, HTR1B, HTR4, IFNA8, IFT140, IGF2R, IGHG1, IL12A, IL2, IRGC, ITGA2, KCNC2, KCNH4, KCNQ4, KIAA0087, KRTAP9-9, KSR1, LAMB4, LBX1,
LENEP, LHX3, LOC100131298, LOC441601, LPAL2, MAK16, MANBA, MCF2L2, MCHR1, METTL16, MGC13053, MIR622, MKI67, MKRN3, MLNR, MLXIP, MMP15, MMP16, MMP25, MORC1, MRPS30, MS4A2, MSC, MTRF1L, MUC3A,
MUSK, MYCN, MYEF2, MYOZ2, NDST1, NECTIN1, NEU3, NHLH2, NPHP1, NPY6RP, NRGN, NRP2, NRSN2, NXPH4, OPRM1, OR2J2, OR3A1, OR3A2, OR7E87P, P2RY4, PAGE4, PAQR5, PAX3, PBOV1, PCDH11X,
PCDHA2, PCDHA5, PCDHB17P, PCDHGA11, PCDHGA3, PCDHGB5, PCDHGB6, PDCD11, PDE10A, PDE4C, PDE7B, PDIA2, PDPR, PFKFB1, PLEKHH3, PNLIPRP2, POLR3G, POU1F1, POU3F1, POU3F4, PPARA, PPIL6, PPIP5K2, PPP1R2C, PRDM10,
PRDM11, PRDX2, PROX1, PRR11, PTCH2, PTENP1, PTPN13, PTPN21, PTPRB, PTTG2, PURG, RAB40AL, RAB9BP1, RAP2B, RARS2, RASGRP2, RASGRP3, RBM12B-AS1, RBM26, RBMXL2, RBP3, RBPJL, REC8, RET, RFC1,
RRP12, RS1, RUVBL1, S1PR5, SCAI, SCIN, SEC14L4, SEMA6C, SEMG1, SLC18A3, SLC19A1, SLC20A2, SLC4A10, SLC4A5, SLC5A12, SMG7-AS1, SMYD2, SOX14, SOX21, SP2, SP3P, SPAST, SQSTM1, SREBF2, SSTR2,
ST6GALNAC2, ST6GALNAC5, STEAP1, STXBP5L, SYCE1L, SYNGR4, TACR1, TALDO1, TAPT1, TAS2R3, TAS2R7, TBX5, TCOF1, TECTA, TEX28, TFDP3, THAP9, TIE1, TLL1, TLX2, TMEM120B, TMEM59L, TNFRSF10D, TRBC2, TRNAU1AP,
TRPC5, TSPAN2, TSSK1B, TSSK2, TUB, TUBB7P, UNKL, UTF1, VIP, WNT1, XPNPEP1, YBX3, ZCCHC4, ZFAND3, ZNF157, ZNF211, ZNF276, ZNF335, ZNF426, ZNF480, ZNF674, ZNF695, ZNF80, ZSCAN5A, ZSWIM1

Down-regulated or lower (300):
EYA3, H3C6, AGAP2, PSEN2, CILP, PLK3, SETD1A, ZBTB48, KIR3DX1, EXOSC4, SCAF11, PES1, VPS8, NPPB, PNPO, NPPA, KRT12, ZBTB44, GLRX2, CRY1, BICD2, GSK3A, MBIP, RELA, PSMC3IP,
AOX1, SLC39A1, ARIH2, MRPS10, NCKAP1L, ZCWPW1, SCN3B, PLEKHA5, FAM76A, DENR, KRTAP5-9, CEP290, OR2S2, LOC100507619, RHBDD3, SZRD1, PLD1, EDA2R, GAPVD1, KLHL7, RARB, FOXE1, LOC728855, PMS2P3, PCYT1A,
RIMS3, FZD9, SPIN1, SCGB1D2, ZNF45, TERF2, RGP1, VAMP2, ABCF3, KIF5A, ASCL1, HSPE1, PSG11, PAK5, SENP5, HBEGF, DVL1, RSRC1, PLEKHM1, RPL35, KRT37, ZNF778, GEMIN7, ITK, TSSC4,
HECTD4, ERI3, DCAF13, RNF17, ZIC4, RHEB, RNF8, CLTB, ATRNL1, THTPA, NCAPG2, RAD51D, CALML3, AQP5, TINAGL1, PKDREJ, C1QTNF1, HPCAL1, ABCB6, ENTPD4, MAPKAPK3, PACC1, RBM28, PLA2G6, ZMYM4,
ATOSB, LPAR3, BRAP, NOL9, SAMHD1, IRF2, ZNF408, SLC39A9, DOK3, ACOT8, C1orf21, LTBR, POLR2J, CBX6, HAND2-AS1, ANKRD12, GML, INTS6, TTPA, COX7A2L, PRKAA2, BEGAIN, APBA3, ADARB1, LHX5,
APOE, ILRUN, UGGT1, DEFB126, RIOK2, SSX3, PPIEL, SMG5, TXNDC15, STRN, ZFP30, TBCCD1, CCNP, LGALS13, POLG, DNAJC2, PRY, SLC6A6, GNL2, ZNF7, UBQLN4, LYN, SAE1, H4C11, N4BP1,
PMS2P1, OR5I1, ATXN8OS, MICB, RAD17, RAB3GAP1, CLOCK, SLC26A10P, ZFX, H2AZ1, SSPN, TPI1, OPTN, KRT9, NDUFS1, FOXN1, DENND6B, BTN2A3P, HNRNPL, ELOA, PDSS2, GPR6, PYGM, LARGE1, UQCRC1,
MAP2K3, MATCAP2, R3HDM4, RNFT1, PIGP, RINT1, SRSF11, GOLGA8A, C1orf50, FAM131A, APBA2, FUCA1, SPP2, MIEF1, LOC100272228, SLITRK3, STT3A, ERMAP, POFUT2, ZNF609, PPP2R1A, TMEM248, IL17RC, SPTLC2, ACADVL,
BTC, GPR17, PEX5L, NSF, USP8, ZNF274, KIF1C, FSTL4, DIAPH3, RNF220, RERE, HIF1AN, EFNB3, ITGBL1, COLEC10, MED28, CYCS, POLR2F, CRK, ARTN, HUS1, TNPO1, FAM131B, DERL1, PTGDR,
ARHGAP26, CSTA, VPS54, DOCK10, MAP3K14, MNAT1, UBN1, INTS5, MID2, ERCC1, MLLT11, QTRT2, GPR107, JMJD6, CDH18, FOXO4, COQ10B, AQP3, ADCY6, DAPK2, ZNF783, TIMM23, CYP1A1, USP11, CYC1,
E2F5, CASP7, MFSD11, GALNT10, EIF2B5, HTR6, MC5R, KRT33A, ALG12, RASA2, EMC6, COPS7A, IL12RB1, ADAMTS8, PCDHB1, ZNF329, PDGFD, FBXO46, POP1, ECEL1, YES1, TUBG2, OR6A2, HSP90B1, MS4A5,
PKD1, HERC3, AP2B1, PITPNB, ARPC4, SCAMP1, MED4, COPG1, ARNT, LCK, TTBK2, TBC1D13, SHOX, CNGB1, SMAD3, CHGA, MAP3K12, ABCB7, C9, NRXN2, ZNF384, H3C3, NPHS1, CCNB1, KEL

Set: OR5W2 knockdown 96h HCC515
